# CPC016 A549 24H-aminopurvalanol a-10.0

Organism: Homo sapiens
Source: Enrichr library LINCS L1000 Chem Pert
Set type: genes differentially expressed after treatment with a drug or compound
Resource: https://clue.io/

Up-regulated or higher (32):
DCAF11 PPP1CC ATG9A PCCB ZNF91 GFAP ZNF862 HDC FBXO24 NR0B1 CAV1 HNRNPM IFT122 TRIM13 SNCA NOL3 CREB1 ABCA1 APOE NTRK2 CBFA2T2 BEX4 CREB3L1 ATP5PO RASGRF1
ARL4A PUS7L ABCF1 CAV2 PGGT1B CROCC KIF15

Down-regulated or lower (94):
ACTB ACTR5 AIMP2 ANKRD13C-DT APAF1 APLNR AQP7 ARHGAP33 ARHGDIB ARIH2 ARL3 ATP6V1D ATRAID AURKA BAD BID BTN3A1 C22orf31 CD84 CD86 CDC42EP4 CDH18 CENPA CEP170 CES3
CFLAR CHD7 CHIC2 CHP2 CLDN9 CLEC7A COA1 COL4A3 COL5A1 COMMD8 CPM CPSF7 CUTA CYP2D6 DAXX DEGS1 DHRS7B DNAH17 DNAJC4 DPYD DUSP26 DUSP3 EIF4A1 EIF5A ELF5
ELMO1 ESRRA FAM149B1 FAM162A FGF18 GABRG2 GATA3 GFI1B GMIP GNAS GNB3 GNG11 GNPDA1 GPLD1 GRK3 GTF2A1 GUCY1A2 HAO2 HBB HHEX IL27RA KIFBP LRRC15 LSR MAPKBP1
NPR2 OXCT1 PSME2 RAB3GAP1 RADX RUNX1-IT1 SKP1 SLC25A16 SLC35F2 STAT5B TARBP1 TEX41 TIMM17B TOR1A TP53BP2 TRAM2 UFM1 WASF3 ZC2HC1C
